Organism: Homo sapiens
Source: Enrichr library LINCS L1000 Chem Pert
Set type: genes differentially expressed after treatment with a drug or compound
Resource: https://clue.io/

Up-regulated or higher (148):
LMO4 KIF22 ENPP1 NRG1 IMPG1 ADCY9 ITCH KLHL26 SNAP25 KRT4 ANK1 ATP6V0A2 BNIP3 ACTL7A PAH MPP3 MFNG ABCA4 PRR14 DCAF11 ACD LMX1B NTRK2 HTR5A NR0B2
KIAA0894 CTNNAL1 UBR7 TAPBPL ATP1B1 TANK CXCR5 KCNF1 BTF3P11 PRPF4 SFRP1 IL13RA1 TAF1A TBC1D1 DDX27 MARS1 RNMT TXNRD1 NPHP4 PPP1CC KDM4A NPM1 MTCL1 PTGES PPFIBP2
IDUA MEAK7 PTMA KCNJ12 KDM6A PPIC ZKSCAN4 BCAR3 KATNA1 MLEC PGAM1 PCBD1 CEP76 LOX SNX11 EHD2 ACSF2 PAX4 SPICE1 TCP11L1 RFC5 PATJ ST8SIA2 LRTM1 TM9SF1
TRAPPC6A IL12A RAD50 ETS1 TJAP1 NKAPD1 FASTKD5 SEC63 MLNR MAPRE3 WASHC3 SOS2 ATF1 BRD3OS PRPF18 LIG3 PLCE1 PID1 GAPDH PRAF2 NR3C1 PAN2 SYNRG ITGA2B ITSN1
KRT16 KLHL22 CYP2A7P1 DNMT1 KBTBD2 HNRNPH3 KCNS1 ATXN10 HUS1 LDLRAP1 PPIA GUF1 USP15 HUNK KCND3 ITGB1BP1 ARHGEF12 CDC42EP1 ITM2B PDE4A PPP3R1 DYNC1LI2 MAB21L1 TCP10L MAT2A
COPS7B CMAS RPAIN PRNP OGT YIPF1 PNP PCNA NEMP1 NPTN IGHMBP2 CLCNKB SMC3 SLC27A3 CYP2E1 TGFBR2 PHKA1 FOXM1 WSB1 TLE4 NPRL3 CPD OSBPL7

Down-regulated or lower (70):
- CCNF (cyclin F)
- EPHA7 (EPH receptor A7)
- GULP1 (GULP PTB domain containing engulfment adaptor 1)
- DR1 (down-regulator of transcription 1)
- CHD4 (chromodomain helicase DNA binding protein 4)
- PPIG (peptidylprolyl isomerase G)
- ESRRA (estrogen related receptor alpha)
- HCG4 (HLA complex group 4)
- DENR (density regulated re-initiation and release factor)
- XBP1 (X-box binding protein 1)
- CIB2 (calcium and integrin binding family member 2)
- ERG (ETS transcription factor ERG)
- GATA3 (GATA binding protein 3)
- HDLBP (high density lipoprotein binding protein)
- EHD1 (EH domain containing 1)
- AP1S2 (adaptor related protein complex 1 subunit sigma 2)
- CALCB (calcitonin related polypeptide beta)
- CCL18 (C-C motif chemokine ligand 18)
- ATP6V0A2 (ATPase H+ transporting V0 subunit a2)
- CYTL1 (cytokine like 1)
- HSD17B12 (hydroxysteroid 17-beta dehydrogenase 12)
- DEPDC1 (DEP domain containing 1)
- NOP14-AS1 (NOP14 antisense RNA 1)
- ADCY2 (adenylate cyclase 2)
- CPS1 (carbamoyl-phosphate synthase 1)
- AKR1C1 (aldo-keto reductase family 1 member C1)
- CAPRIN1 (cell cycle associated protein 1)
- HHEX (hematopoietically expressed homeobox)
- ARTN (artemin)
- HSP90AA1 (heat shock protein 90 alpha family class A member 1)
- PLSCR1 (phospholipid scramblase 1)
- CPS1-IT1 (CPS1 intronic transcript 1)
- SKIC2 (SKI2 subunit of superkiller complex)
- CDK1 (cyclin dependent kinase 1)
- PUM2 (pumilio RNA binding family member 2)
- ATG3 (autophagy related 3)
- DSCR4 (Down syndrome critical region 4)
- COL8A1 (collagen type VIII alpha 1 chain)
- ARHGAP25 (Rho GTPase activating protein 25)
- DHRS2 (dehydrogenase/reductase 2)
- CHRNG (cholinergic receptor nicotinic gamma subunit)
- ST3GAL5 (ST3 beta-galactoside alpha-2,3-sialyltransferase 5)
- EHMT1 (euchromatic histone lysine methyltransferase 1)
- B3GALT2 (beta-1,3-galactosyltransferase 2)
- BEND5 (BEN domain containing 5)
- HEBP1 (heme binding protein 1)
- ACYP2 (acylphosphatase 2)
- ACTL8 (actin like 8)
- GORASP2 (golgi reassembly stacking protein 2)
- EPHB1 (EPH receptor B1)
- BTC (betacellulin)
- DNAJC4 (DnaJ heat shock protein family (Hsp40) member C4)
- HCN2 (hyperpolarization activated cyclic nucleotide gated potassium and sodium channel 2)
- ARL3 (ARF like GTPase 3)
- BLOC1S1 (biogenesis of lysosomal organelles complex 1 subunit 1)
- EPB41L2 (erythrocyte membrane protein band 4.1 like 2)
- BLNK (B cell linker)
- DEPDC5 (DEP domain containing 5, GATOR1 subcomplex subunit)
- BNC2 (basonuclin zinc finger protein 2)
- ASAP3 (ArfGAP with SH3 domain, ankyrin repeat and PH domain 3)
- CACNB1 (calcium voltage-gated channel auxiliary subunit beta 1)
- ALPK3 (alpha kinase 3)
- PRKAR1B (protein kinase cAMP-dependent type I regulatory subunit beta)
- TMED10 (transmembrane p24 trafficking protein 10)
- ADGRB3 (adhesion G protein-coupled receptor B3)
- DSG2 (desmoglein 2)
- CSH1 (chorionic somatomammotropin hormone 1)
- AFM (afamin)
- ATP4A (ATPase H+/K+ transporting subunit alpha)
- CCL5 (C-C motif chemokine ligand 5)

Set: CPC002 HA1E 24H-r(+)-6-bromo-apb-10.0
